Organism: Homo sapiens
Source: CM4AI KOLF21J CRISPRi Gene Perturbation Atlas, Harmonizome

Up-regulated genes (194):
HRG RPL17 PRR20G TBX10 ABCB11 TCF21 RP1 TAS2R10 ZNFX1 TEX48 CEACAM20 TOMM20L RAB6D BRF1 SEPTIN12 RLBP1 TAS2R3 UTS2R TAS2R19 NPPA S100P FATE1 ANKRD28 MIOX MDGA2
FETUB TUBA8 IL2RA GPR22 FIGLA KLRF1 ABCC12 CEP295NL DNMT3A CABP7 MTUS2 MBD6 TSPAN1 NAB1 SMC5 CD19 CELA3B LHX1 INTS6L SFTA2 ADRB1 DDX4 IL17REL GOLGA8N PLAAT4
HTR2A PAX8 SVOPL ARL13A GRM2 PMEPA1 CD22 KCNA7 RGPD3 CFI SLCO2B1 PRDM1 COL8A1 MYOM3 IRAG2 ETV6 PI16 FBXO15 PCDHA2 ANKK1 IPO4 GCSAM PPP1R27 FMO3 HAO2
ARMCX5-GPRASP2 DAW1 TBX2 SLC9A2 CYB561A3 ABCC9 GP1BB PEAK3 VWA3B TRPV5 GPR21 PSKH2 UPK1B PCDHGB3 MMEL1 OOSP3 TRIM50 PGR EHF CXXC5 H1-6 SLC26A9 CROCC2 GNG8 TEKTL1
CLEC18B BSX LCN12 ANKRD20A1 ADAM7 SLC9C2 KIRREL3 SEMA3C PCDHGA3 PALMD UROC1 RESP18 ZNF804B STXBP5 SLC52A1 DIPK1C MAST3 TAF6 ETNPPL PRDM7 KRT3 TAF7L PITX3 ISLR2 ENOSF1
H4C14 SPATA31A1 OPRL1 LRRC61 DVL1 CRYBB2 ZNF488 ASB11 MYLK2 NIPAL4 SMKR1 POTEF FAM161B NT5C1A SMTNL1 TMED4 TBX18 RBBP8NL SLC33A1 MCHR2 SBSN RASAL3 NMUR1 SLC9A3 FKBP1B
OR6F1 NMUR2 C1orf162 RBP4 ARL14EPL MAGED4 NUTM2D HMX3 C18orf63 SCNN1B ZNF831 CCND2 CMPK2 MCL1 LAMP5 NIF3L1 CELA3A SPMIP10 GSTM4 ZNF534 THEMIS CFHR5 NUCKS1 UNC45B OR9Q1
KLF13 CCSER1 GPR151 RDH8 MS4A4E ALPK2 FIBIN RNF186 GRAP2 RXFP2 ENTPD8 KCNA2 CELA1 OXR1 ADRA2A RGS16 ZNF593OS ICAM2 PODN

Silenced gene: ZNF225
